Organism: Homo sapiens
Source: Enrichr library LINCS L1000 Chem Pert
Set type: genes differentially expressed after treatment with a drug or compound
Resource: https://clue.io/

Up-regulated or higher (183):
TBC1D1, CFH, GNA15, ADH5, UBE2C, SYTL2, PTPRC, APOE, TLE4, AFF1, DPF2, TAF4, TCF3, ZRSR2, CCND2, SYT12, RFC5, DKFZP434A062, MARCHF1, CEP104, PTK2B, NRIP3, NPTN, MSX1, ARHGAP35,
HNRNPA3, PITPNM1, ITGA2B, MPZL1, COCH, EI24, SLC38A7, RPL18, ATP8B2, IGHM, ITPR1, C5, ITGBL1, KLHL26, FRMPD1, NRXN2, SERPINB13, EPHX2, UCP3, RFPL2, CACNB2, KERA, PLXNB2, LMNB2, PKLR,
INO80B, ARHGAP19, PRDM5, HTR3A, WSB2, LDLRAP1, TCP10L3, THRA, NPTX1, PATJ, ARL6IP1, IFT81, KRIT1, PRAMEF11, MARS1, ZNRF4, PARD3, MNAT1, PRDM2, PIGF, TMEM97, NOX4, IGFALS, ELAC2, LAMP2,
ITCH, SRC, CEND1, KIF18B, SLC30A10, HSP90B1, KDM4A, OR10H2, AURKA, NEU2, DCAF11, KDM2A, TGM2, KLHL9, POLR1HASP, RPA1, FASTKD5, ZNF84, TLL2, SPINK2, NR4A2, TLK1, CLCNKB, NR2E3, TAPBPL,
NQO2, KRT6A, MAB21L1, GRIK1, WASHC3, NREP, FOXC2, HUS1, PRX, WNT7A, COPZ2, OSBPL7, ZNF10, DICER1, PTMA, NPHS1, PVALB, ETF1, EN1, XK, HSPG2, MELK, LOC145678, EHD2, DEFB1,
RFX1, ZNF839, NABP2, ZZZ3, KCND3, PSG1, CEP76, BCL6, RREB1, EVI5, PLSCR2, FERMT2, OGFOD1, RBFOX1, ALG12, SLC29A1, HUNK, SOD2, CA4, RGS9, ITPK1, BRCA1, LRTM1, NRP1, PPP1R14B,
RGS5, NPEPL1, RIMS2, AMPH, CD44, ZNF93, ARHGAP33, PLXNA1, ABI2, KIF22, ZNHIT1, TIMP3, JUN, LTBP4, NRG1, TFPI, SOX11, CDH3, REEP4, TEAD3, BTF3P11, MAPK14, JMJD7, ALDH3A2, LHCGR,
ZZEF1, IL16, YIPF1, BSPRY, KIAA0894, ENTREP3, ARHGAP22, ZP2

Down-regulated or lower (103):
ADAM12, ADO, AGK, AICDA, AP1M2, ARHGAP25, ARID5B, ASAP3, ASIC3, ATF7IP, ATP2A3, ATP2C1, ATP6V0A2, ATP8B3, ATXN7L1, BABAM2, BAX, BECN1, BLOC1S1, BRD4, C1QBP, CACNB1, CALCB, CALM1, CAMKK2,
CAPRIN2, CARD10, CASP3, CCDC33, CDC5L, CDH4, CEACAM5, CEP83, CHD7, CHKA, CIB2, CLDN7, CNTNAP1, COPB2, COPS7A, CPS1, CPS1-IT1, CREB1, CRYZ, CSNK2A1, CSPG4, CSPG5, CTAGE11P, CTNND1, CYP1A1,
CYP2A7, DDX3X, DHRS2, DHX29, DKC1, DYNC2LI1, DYRK1B, EIF1B, EPHA7, FAIM, FAM163A, FANCI, FDFT1, FH, FXR1, GAA, GABRA4, GATA3, GNG11, GNL3L, GPATCH8, HADH, HADHB, HEG1, HESX1,
HLA-DMA, HRC, IGF2BP2, JMJD6, KDSR, LDB3, LYRM1, MAPKAPK2, NFKB2, NR1H2, PARP2, PCGF2, PGRMC1, PHKG2, PRB1, PRKAR1B, PSMD4, PSMD9, PTGER4, PUM2, RAB21, RAC2, RECK, REX1BD, RNH1,
SH3BP5, TLR4, TP53BP1

Gene list: CPC012 HA1E 6H-BRD-A41250203-10.0
